# CCL2

Organism: Homo sapiens
Source: Harmonizome dataset CM4AI KOLF21J CRISPRi Gene Perturbation Atlas
Set type: gene perturbation
Association: gene-gene perturbation associations by differential expression of gene A following perturbation of gene B
Measurement: gene expression by RNA-seq

chemokine (C-C motif) ligand 2. This gene is one of several cytokine genes clustered on the q-arm of chromosome 17. Chemokines are a superfamily of secreted proteins involved in immunoregulatory and inflammatory processes. The superfamily is divided into four subfamilies based on the arrangement of N-terminal cysteine residues of the mature peptide. This chemokine is a member of the CC subfamily which is characterized by two adjacent cysteine residues. This cytokine displays chemotactic activity for monocytes and basophils but not for neutrophils or eosinophils. It has been implicated in the pathogenesis of diseases characterized by monocytic infiltrates, like psoriasis, rheumatoid arthritis and atherosclerosis. It binds to chemokine receptors CCR2 and CCR4. [provided by RefSeq, Jul 2013] (NCBI Entrez Gene Database, 6347)

Increased expression (264):
SYCP2, HCRTR1, ZEB2, CD160, GLUD2, DGAT2L6, UNC13C, MYBPC1, AZGP1, DRICH1, KCNJ1, APOA2, NANOS2, SPINK2, EGFL6, NRN1, TPBGL, PLEKHG7, IL4I1, PARP3, SLC6A8, SLC6A2, NPAP1, MS4A4E, DUXB,
KNG1, MANSC4, TUBB8, GPAA1, BFSP2, ATOH1, DIO1, LGALS9, MRC1, ETV7, ABCA4, CHRNA10, APPBP2, MIXL1, MISP, DLX4, PARP10, ATP1B4, FLI1, HCRTR2, SLC9C2, BHLHE40, C3orf22, CTNNAL1, PTGER4,
GNAT1, MS4A15, KCNIP3, RNASE6, SLC22A14, COXFA4L3, ALX1, CXCL13, RHCE, SPRR2B, PDF, CEACAM5, TREX2, FOXC1, TMEM190, WNT16, TSPAN1, ZNF524, PROP1, KY, LOC114841035, PNMA6F, C17orf113, IHO1, CFAP107,
NFILZ, DUSP29, PLPP4, RTL9, MYOCOS, ERVW-1, GPR37L1, CSAG3, ZSWIM2, CCR6, ERVFRD-1, EDAR, TMIE, KLHL33, NKX2-6, PCDHA7, LOC390937, DNMT3L, PLCXD3, CD48, FCER2, MSX1, HNF1A, HNF1B, SOAT2,
IL16, VCX3B, MS4A13, CLDN23, CCR9, PLEKHD1, RUNX3, GGACT, ZNF98, RNASE1, ITLN2, CH25H, APLNR, DRD4, RNF112, HSD17B13, C11orf91, ANKRD63, PCP2, ADAM2, GLT1D1, LRRC46, NACA2, PCDHGB5, ALOX15B,
ANKRD37, RUFY4, CD177, PRSS55, CIDEC, CEACAM16, MUC5AC, CMTM2, CASS4, CLEC4G, RANBP3L, NTN5, SYNGR4, CRHBP, DLX3, CAPSL, ADAP1, RIN1, C11orf42, PLA2G2A, ADAM18, NT5DC4, ZC3H12D, TF, URAD,
LMOD3, OR2F1, NRIP2, CNGB3, EPGN, ZNF843, KLK7, CHST5, CALR3, SEZ6L, GH2, PCDHGA12, IL17C, BPIFC, FRMPD1, TTC34, OR6B1, BIN2, APOA1, SYTL3, MFNG, CLCNKA, RNASEL, SERPINC1, KIF19,
ACKR2, CARD6, ACTR3C, FUT5, CACNG3, NKPD1, SNTN, SH2D1B, ANGPTL7, OR51I2, SGK2, AMIGO1, C1QTNF3, IGFBP5, RNF144A, PSAP, SAR1B, CPEB2, ZC3H8, POLR1G, HAAO, CFAP221, SLC25A6, ART3, RHBDD3,
ATP8B2, SNRPC, NFATC3, LAMTOR5, CNST, DNALI1, CDK6, HNRNPUL2, CIMAP3, PNKP, ATN1, JAG1, SPDYE6, ELL, CKAP4, SNAPC1, WDR83, ACAT1, CSNK2B, RIOX1, CNBP, UTS2B, KYNU, PCDHB9, AMOT,
NELFB, DISP2, C15orf61, TSHZ1, AGAP6, GTF2B, CELF4, CALCOCO1, SNTB2, TSLIG3B, IGF1, H4C6, BLOC1S3, ANKRA2, ELAPOR1, ARID5B, AAMP, NDUFA8, SLC25A36, LRFN4, SOCS3, SDF4, EDC3, NDST2, TMED10,
LRRC7, DHX32, TTYH3, NRARP, ZNF23, REX1BD, MARVELD2, PLXNC1, PSMA6, SHISA2, CLPP, RPS25, KALRN, APH1B

Decreased expression (118):
- ADIRF (adipogenesis regulatory factor)
- ADAM8 (ADAM metallopeptidase domain 8)
- SLC6A15 (solute carrier family 6 member 15)
- STAP2 (signal transducing adaptor family member 2)
- CD248 (CD248 molecule)
- HSD17B8 (hydroxysteroid 17-beta dehydrogenase 8)
- PODNL1 (podocan like 1)
- BMP6 (bone morphogenetic protein 6)
- SH2D4B (SH2 domain containing 4B)
- LKAAEAR1 (LKAAEAR motif containing 1)
- PABPC4L (poly(A) binding protein cytoplasmic 4 like)
- LANCL3 (LanC like family member 3)
- ADGRF3 (adhesion G protein-coupled receptor F3)
- ARHGEF15 (Rho guanine nucleotide exchange factor 15)
- HTR2B (5-hydroxytryptamine receptor 2B)
- TRPM5 (transient receptor potential cation channel subfamily M member 5)
- TTBK1 (tau tubulin kinase 1)
- PARP15 (poly(ADP-ribose) polymerase family member 15)
- ADAM29 (ADAM metallopeptidase domain 29)
- TMSB15B (thymosin beta 15B)
- SLCO1B1 (solute carrier organic anion transporter family member 1B1)
- LCN15 (lipocalin 15)
- OR2A7 (olfactory receptor family 2 subfamily A member 7)
- ESR1 (estrogen receptor 1)
- ATP2B2 (ATPase plasma membrane Ca2+ transporting 2)
- TRPA1 (transient receptor potential cation channel subfamily A member 1)
- ADCY4 (adenylate cyclase 4)
- MYL10 (myosin light chain 10)
- SP140L (SP140 like nuclear body protein)
- DDC (dopa decarboxylase)
- PDILT (protein disulfide isomerase like, testis expressed)
- TRHR (thyrotropin releasing hormone receptor)
- GJB3 (gap junction protein beta 3)
- COL9A2 (collagen type IX alpha 2 chain)
- SPOCD1 (SPOC domain containing 1)
- ILDR1 (immunoglobulin like domain containing receptor 1)
- CD53 (CD53 molecule)
- RENBP (renin binding protein)
- LRRC3 (leucine rich repeat containing 3)
- ZNF860 (zinc finger protein 860)
- ARHGEF10 (Rho guanine nucleotide exchange factor 10)
- ZNF699 (zinc finger protein 699)
- CIDEB (cell death inducing DFFA like effector b)
- ZNF763 (zinc finger protein 763)
- ITGB8 (integrin subunit beta 8)
- FAM219B (family with sequence similarity 219 member B)
- ARHGEF19 (Rho guanine nucleotide exchange factor 19)
- EFCAB8 (EF-hand calcium binding domain 8)
- ZNF487 (zinc finger protein 487)
- DCX (doublecortin)
- USHBP1 (USH1 protein network component harmonin binding protein 1)
- NMRAL1 (NmrA like redox sensor 1)
- RNF220 (ring finger protein 220)
- SLC25A13 (solute carrier family 25 member 13)
- BEST2 (bestrophin 2)
- HIGD1B (HIG1 hypoxia inducible domain family member 1B)
- JMJD7 (jumonji domain containing 7)
- RDM1 (RAD52 motif containing 1)
- BANP (BTG3 associated nuclear protein)
- LBR (lamin B receptor)
- RCAN2 (regulator of calcineurin 2)
- NDNF (neuron derived neurotrophic factor)
- DLEU7 (deleted in lymphocytic leukemia 7)
- XKR9 (XK related 9)
- PSEN1 (presenilin 1)
- MINAR1 (membrane integral NOTCH2 associated receptor 1)
- CFAP77 (cilia and flagella associated protein 77)
- C16orf89 (chromosome 16 open reading frame 89)
- PELI2 (pellino E3 ubiquitin protein ligase family member 2)
- XRCC6 (X-ray repair cross complementing 6)
- MINDY1 (MINDY lysine 48 deubiquitinase 1)
- ZBBX (zinc finger B-box domain containing)
- SCCPDH (saccharopine dehydrogenase (putative))
- NPAS3 (neuronal PAS domain protein 3)
- HYDIN (HYDIN axonemal central pair apparatus protein)
- TNFRSF11A (TNF receptor superfamily member 11a)
- AP1M1 (adaptor related protein complex 1 subunit mu 1)
- SWAP70 (switching B cell complex subunit SWAP70)
- PNMA3 (PNMA family member 3)
- TMEM74 (transmembrane protein 74)
- C6orf118 (chromosome 6 open reading frame 118)
- SLC12A1 (solute carrier family 12 member 1)
- TIGD6 (tigger transposable element derived 6)
- ATG3 (autophagy related 3)
- TK1 (thymidine kinase 1)
- ITGAV (integrin subunit alpha V)
- LATS1 (large tumor suppressor kinase 1)
- DDX18 (DEAD-box helicase 18)
- PPTC7 (protein phosphatase targeting COQ7)
- KYAT1 (kynurenine aminotransferase 1)
- PGAP1 (post-GPI attachment to proteins inositol deacylase 1)
- BCL6 (BCL6 transcription repressor)
- INTS12 (integrator complex subunit 12)
- NTN4 (netrin 4)
- EIF4E3 (eukaryotic translation initiation factor 4E family member 3)
- TMBIM4 (transmembrane BAX inhibitor motif containing 4)
- NDUFA2 (NADH:ubiquinone oxidoreductase subunit A2)
- COPS5 (COP9 signalosome subunit 5)
- TP73 (tumor protein p73)
- FAM185A (family with sequence similarity 185 member A)
- PRKCG (protein kinase C gamma)
- AP1M2 (adaptor related protein complex 1 subunit mu 2)
- LAS1L (LAS1 like ribosome biogenesis factor)
- PSD (pleckstrin and Sec7 domain containing)
- ABI3 (ABI family member 3)
- KLK8 (kallikrein related peptidase 8)
- ZGLP1 (zinc finger GATA like protein 1)
- BEGAIN (brain enriched guanylate kinase associated)
- PTH2R (parathyroid hormone 2 receptor)
- CTDSPL2 (CTD small phosphatase like 2)
- COQ8B (coenzyme Q8B)
- TMEM170A (transmembrane protein 170A)
- PTAR1 (protein prenyltransferase alpha subunit repeat containing 1)
- GTF2IRD2 (GTF2I repeat domain containing 2)
- SSBP4 (single stranded DNA binding protein 4)
- PPIG (peptidylprolyl isomerase G)
- PLLP (plasmolipin)
- ASB1 (ankyrin repeat and SOCS box containing 1)
